# CPC014 A549 24H-BRD-K61341215-10.0

Organism: Homo sapiens
Source: Enrichr library LINCS L1000 Chem Pert
Set type: genes differentially expressed after treatment with a drug or compound
Resource: https://clue.io/

Up-regulated or higher (62):
- GINS3 (GINS complex subunit 3)
- IGHM (immunoglobulin heavy constant mu)
- LOXL1 (lysyl oxidase like 1)
- EPS15 (epidermal growth factor receptor pathway substrate 15)
- TNFAIP8 (TNF alpha induced protein 8)
- APOA1 (apolipoprotein A1)
- FBXO21 (F-box protein 21)
- IBTK (inhibitor of Bruton tyrosine kinase)
- RASGRF1 (Ras protein specific guanine nucleotide releasing factor 1)
- NPRL3 (NPR3 like, GATOR1 complex subunit)
- ADARB1 (adenosine deaminase RNA specific B1)
- DIMT1 (DIM1 rRNA methyltransferase and ribosome maturation factor)
- LHCGR (luteinizing hormone/choriogonadotropin receptor)
- COLQ (collagen like tail subunit of asymmetric acetylcholinesterase)
- ACTB (actin beta)
- DBH (dopamine beta-hydroxylase)
- CDKL3 (cyclin dependent kinase like 3)
- PPFIBP2 (PPFIB scaffold protein 2)
- PRPF4 (pre-mRNA splicing tri-snRNP complex factor PRPF4)
- NPTN (neuroplastin)
- CAPRIN1 (cell cycle associated protein 1)
- OLFML2B (olfactomedin like 2B)
- NPHP4 (nephrocystin 4)
- CTRB2 (chymotrypsinogen B2)
- POLB (DNA polymerase beta)
- HUNK (hormonally up-regulated Neu-associated kinase)
- DNM1L (dynamin 1L)
- DNMT1 (DNA methyltransferase 1)
- NOL3 (nucleolar protein 3)
- IL22RA1 (interleukin 22 receptor subunit alpha 1)
- HUS1 (HUS1 checkpoint clamp component)
- TCF12 (transcription factor 12)
- SHTN1 (shootin 1)
- NPY (neuropeptide Y)
- SCYL3 (SCY1 like pseudokinase 3)
- FSTL3 (follistatin like 3)
- NFIB (nuclear factor I B)
- PRR14 (proline rich 14)
- AGO2 (argonaute RISC catalytic component 2)
- PPIA (peptidylprolyl isomerase A)
- PATJ (PATJ crumbs cell polarity complex component)
- NRP1 (neuropilin 1)
- ITGB5 (integrin subunit beta 5)
- COCH (cochlin)
- PRDM5 (PR/SET domain 5)
- B9D2 (B9 domain containing 2)
- CYP2A7P1 (cytochrome P450 family 2 subfamily A member 7 pseudogene 1)
- EHD2 (EH domain containing 2)
- ADAMTS8 (ADAM metallopeptidase with thrombospondin type 1 motif 8)
- SYNRG (synergin gamma)
- TACC2 (transforming acidic coiled-coil containing protein 2)
- DPYSL4 (dihydropyrimidinase like 4)
- CACNB2 (calcium voltage-gated channel auxiliary subunit beta 2)
- NTRK2 (neurotrophic receptor tyrosine kinase 2)
- KIF18B (kinesin family member 18B)
- SND1-IT1 (SND1 intronic transcript 1)
- CARD8 (caspase recruitment domain family member 8)
- TM4SF1 (transmembrane 4 L six family member 1)
- IFI44L (interferon induced protein 44 like)
- IFT81 (intraflagellar transport 81)
- CNPPD1 (cyclin Pas1/PHO80 domain containing 1)
- CYTH1 (cytohesin 1)

Down-regulated or lower (53):
- ECEL1 (endothelin converting enzyme like 1)
- EIF1AX (eukaryotic translation initiation factor 1A X-linked)
- AP1M2 (adaptor related protein complex 1 subunit mu 2)
- FKBP4 (FKBP prolyl isomerase 4)
- RC3H2 (ring finger and CCCH-type domains 2)
- GYS1 (glycogen synthase 1)
- DNAH3 (dynein axonemal heavy chain 3)
- NPC1 (NPC intracellular cholesterol transporter 1)
- ADAM3A (ADAM metallopeptidase domain 3A (pseudogene))
- AIMP2 (aminoacyl tRNA synthetase complex interacting multifunctional protein 2)
- PRKAR1B (protein kinase cAMP-dependent type I regulatory subunit beta)
- ALDH4A1 (aldehyde dehydrogenase 4 family member A1)
- GABRR2 (gamma-aminobutyric acid type A receptor subunit rho2)
- CEACAM1 (CEA cell adhesion molecule 1)
- ASMT (acetylserotonin O-methyltransferase)
- CAPRIN2 (caprin family member 2)
- C6orf62 (chromosome 6 open reading frame 62)
- ATP2B2 (ATPase plasma membrane Ca2+ transporting 2)
- DEPDC5 (DEP domain containing 5, GATOR1 subcomplex subunit)
- NTRK2 (neurotrophic receptor tyrosine kinase 2)
- CREB1 (cAMP responsive element binding protein 1)
- BAHD1 (bromo adjacent homology domain containing 1)
- SASH3 (SAM and SH3 domain containing 3)
- RETREG2 (reticulophagy regulator family member 2)
- CDK10 (cyclin dependent kinase 10)
- AMACR (alpha-methylacyl-CoA racemase)
- HNRNPH2 (heterogeneous nuclear ribonucleoprotein H2)
- CIB2 (calcium and integrin binding family member 2)
- GFI1B (growth factor independent 1B transcriptional repressor)
- LINC01565 (long independently transcribed non-coding RNA 1565)
- SH3BP5 (SH3 domain binding protein 5)
- GCAT (glycine C-acetyltransferase)
- TSPOAP1 (TSPO associated protein 1)
- BTBD7 (BTB domain containing 7)
- CDK2 (cyclin dependent kinase 2)
- SRC (SRC proto-oncogene, non-receptor tyrosine kinase)
- CCNB1 (cyclin B1)
- DDX60 (DExD/H-box helicase 60)
- ADGRB3 (adhesion G protein-coupled receptor B3)
- AURKA (aurora kinase A)
- VIPAS39 (VPS33B interacting protein, apical-basolateral polarity regulator, spe-39 homolog)
- DNAJC22 (DnaJ heat shock protein family (Hsp40) member C22)
- CHI3L1 (chitinase 3 like 1)
- SFN (stratifin)
- BCAT1 (branched chain amino acid transaminase 1)
- ATXN7L1 (ataxin 7 like 1)
- HTATSF1 (HIV-1 Tat specific factor 1)
- MAP3K12 (mitogen-activated protein kinase kinase kinase 12)
- PODNL1 (podocan like 1)
- PSMA7 (proteasome 20S subunit alpha 7)
- CEP57 (centrosomal protein 57)
- ATRX (ATRX chromatin remodeler)
- BHLHE40 (basic helix-loop-helix family member e40)
